CRCGN010_HEPG2_24H:I02
Homo sapiens, Harmonizome dataset Carcinogenome Chemical Perturbation Carcinogenicity Signatures

(4-chloro-2-methylphenoxy)acetic acid 10.88 um perturbation at 24 h in HEPG2 (Carcinogenome)

Set type: small molecule perturbation
Association: gene-small molecule perturbation associations by differential expression of gene following small molecule perturbation
Measurement: gene expression by L1000 assay

Increased expression (22):
ABCC5, NOTCH1, MAP7, UBQLN2, CHMP6, CIAO3, MLLT11, RRS1, PACSIN3, TIMP2, MAPKAPK5, CDPF1, NR1H2, TBXA2R, TREM1, LPAR2, NMU, KCNK1, NOSIP, HBD, CEL, LOC102724428

Decreased expression (24):
LDHD, HERPUD1, CCDC86, HMGCS1, ISOC1, ST6GALNAC2, CD320, ZNF586, OXA1L, RNF167, ADI1, ZMIZ1, NRIP1, SNX11, IDH1, NGRN, LRRN2, GLOD4, SPAG4, CRY1, MAP4K4, CCDC69, ALDH9A1, LSM5
